CRCGN010_HEPG2_24H:J19
Homo sapiens, Harmonizome dataset Carcinogenome Chemical Perturbation Carcinogenicity Signatures

4-nitrosomorpholine 20.91 um perturbation at 24 h in HEPG2 (Carcinogenome)

Set type: small molecule perturbation
Association: gene-small molecule perturbation associations by differential expression of gene following small molecule perturbation
Measurement: gene expression by L1000 assay

Increased expression (29):
MLLT11, MAP7, MAMLD1, CARMIL1, HLA-DMA, LCN2, PPARG, CXCL2, STIMATE, EVL, CXCR4, SRC, MYLK, PEX11A, CCL2, LOC122526780, RPS6KA1, STXBP1, P4HTM, EPHA3, NUP133, PAF1, HSPA8, NOSIP, HSPA1A,
MICALL1, GPATCH8, ADRB2, HLA-DRA

Decreased expression (26):
- SLC35F2 (solute carrier family 35 member F2)
- TLR4 (toll like receptor 4)
- WDR7 (WD repeat domain 7)
- DHRS7 (dehydrogenase/reductase 7)
- ISOC1 (isochorismatase domain containing 1)
- HERPUD1 (homocysteine inducible ER protein with ubiquitin like domain 1)
- SLC25A13 (solute carrier family 25 member 13)
- COG2 (component of oligomeric golgi complex 2)
- GNAS (GNAS complex locus)
- CD320 (CD320 molecule)
- RAI14 (retinoic acid induced 14)
- FIS1 (fission, mitochondrial 1)
- PKIG (cAMP-dependent protein kinase inhibitor gamma)
- NR1H2 (nuclear receptor subfamily 1 group H member 2)
- CDKN1B (cyclin dependent kinase inhibitor 1B)
- CNDP2 (carnosine dipeptidase 2)
- PTPRK (protein tyrosine phosphatase receptor type K)
- CCNB2 (cyclin B2)
- UGT2B4 (UDP glucuronosyltransferase family 2 member B4)
- AQP9 (aquaporin 9)
- KDR (kinase insert domain receptor)
- USP6NL (USP6 N-terminal like)
- HMG20B (high mobility group 20B)
- MMP2 (matrix metallopeptidase 2)
- GJA4 (gap junction protein alpha 4)
- PPP1R13B (protein phosphatase 1 regulatory subunit 13B)
